CPC006 NOMO1 6H-prima-1 met-10.0
Homo sapiens, Enrichr library LINCS L1000 Chem Pert

Set type: genes differentially expressed after treatment with a drug or compound
Resource: https://clue.io/

Up-regulated or higher (136):
JUN, KRT19P2, TAF5, CSK, DTX2, BLTP2, BRD3OS, CA3, TM4SF1, MTMR7, IRF1, PATJ, IQCK, HTR5A, PPID, MT1G, PWP1, RENBP, DUSP6, PIGF, HUS1, NFIB, NASP, PLCE1, ABHD6,
LIPA, PTMA, ETV2, ING1, GRIK1, MOG, NR3C1, GALNT10, CXCR4, NPHP4, IFT81, ITGB1BP1, ITGA4, IQSEC3, NPAS2, IER3IP1, ST8SIA3, CALU, ENSA, CALCRL, ATF5, FOXM1, TBC1D1, YIPF1, SUB1,
NCAPD2, PLPBP, NRXN2, USP6NL, IGF1R, KRT4, PCBD1, CFAP68, CAPG, PTPN13, NPHS1, H2BC8, ITPR1, INF2, MAP2K2, ICAM2, IGKC, MARS1, NCR3, ACAA2, ALDH1A3, LY75, HNRNPA3, OR10J1, CDH3,
ARID4B, NPEPL1, TM6SF1, TALDO1, HSPG2, TBX10, GRIN1, ZFAND5, IREB2, YRDC, ETF1, SLC27A3, PPFIBP2, ARHGEF16, FRZB, CD63, ADAMTS7, IQCH, GNG5, TCF12, RASA1, ENTREP3, CADM4, KAZN, ITCH,
CPD, MEIS3P1, RREB1, FBXO9, AKAP13, SYNRG, PPIA, CEP68, ATP8B2, CLU, IL17RC, ATP6V0A1, FASTKD5, LILRB3, HAVCR1, COIL, MSX1, NBR1, MIA2, REEP4, KAT8, TANC2, CEP76, IGHMBP2, FOXC2,
GBE1, TAF6, ID3, CCDC86, EXT1, ID4, HIP1R, RRN3, DTNA, KNG1, BAIAP2

Down-regulated or lower (83):
- CEP83 (centrosomal protein 83)
- DKC1 (dyskerin pseudouridine synthase 1)
- HCG4B (HLA complex group 4B)
- CES2 (carboxylesterase 2)
- BLVRA (biliverdin reductase A)
- ACRV1 (acrosomal vesicle protein 1)
- ST6GALNAC2 (ST6 N-acetylgalactosaminide alpha-2,6-sialyltransferase 2)
- BRCA2 (BRCA2 DNA repair associated)
- IKBKE (inhibitor of nuclear factor kappa B kinase subunit epsilon)
- ADRB3 (adrenoceptor beta 3)
- HCG4 (HLA complex group 4)
- BCR (BCR activator of RhoGEF and GTPase)
- ST3GAL6 (ST3 beta-galactoside alpha-2,3-sialyltransferase 6)
- DHRS9 (dehydrogenase/reductase 9)
- FLT1 (fms related receptor tyrosine kinase 1)
- ATXN7L1 (ataxin 7 like 1)
- GTPBP4 (GTP binding protein 4)
- GTF2H4 (general transcription factor IIH subunit 4)
- BIRC5 (baculoviral IAP repeat containing 5)
- ARMH3 (armadillo like helical domain containing 3)
- BLK (BLK proto-oncogene, Src family tyrosine kinase)
- AQP1 (aquaporin 1 (Colton blood group))
- GABRA4 (gamma-aminobutyric acid type A receptor subunit alpha4)
- EHD1 (EH domain containing 1)
- FGA (fibrinogen alpha chain)
- DOK4 (docking protein 4)
- CERS4 (ceramide synthase 4)
- ASMT (acetylserotonin O-methyltransferase)
- ARHGEF6 (Rac/Cdc42 guanine nucleotide exchange factor 6)
- RBMS1 (RNA binding motif single stranded interacting protein 1)
- ZNHIT6 (zinc finger HIT-type containing 6)
- REX1BD (required for excision 1-B domain containing)
- ABHD6 (abhydrolase domain containing 6, acylglycerol lipase)
- ADSL (adenylosuccinate lyase)
- ASGR2 (asialoglycoprotein receptor 2)
- RALGDS (ral guanine nucleotide dissociation stimulator)
- ITGB3 (integrin subunit beta 3)
- EIF1AX (eukaryotic translation initiation factor 1A X-linked)
- ATP6V0E1 (ATPase H+ transporting V0 subunit e1)
- DLG3 (discs large MAGUK scaffold protein 3)
- CHD3 (chromodomain helicase DNA binding protein 3)
- ARPP19 (cAMP regulated phosphoprotein 19)
- DHRS2 (dehydrogenase/reductase 2)
- ACO2 (aconitase 2)
- DDX17 (DEAD-box helicase 17)
- RARB (retinoic acid receptor beta)
- FRMD4B (FERM domain containing 4B)
- H3C11 (H3 clustered histone 11)
- CCDC81 (coiled-coil domain containing 81)
- QTGAL (queuosine-tRNA galactosyltransferase)
- SLC25A16 (solute carrier family 25 member 16)
- BTBD3 (BTB domain containing 3)
- DNAJC16 (DnaJ heat shock protein family (Hsp40) member C16)
- ARHGAP25 (Rho GTPase activating protein 25)
- PNLIPRP2 (pancreatic lipase related protein 2 (gene/pseudogene))
- DFFB (DNA fragmentation factor subunit beta)
- NPBWR2 (neuropeptides B and W receptor 2)
- CHI3L1 (chitinase 3 like 1)
- AP3S2 (adaptor related protein complex 3 subunit sigma 2)
- PMPCA (peptidase, mitochondrial processing subunit alpha)
- ABHD5 (abhydrolase domain containing 5, lysophosphatidic acid acyltransferase)
- CENPM (centromere protein M)
- BTC (betacellulin)
- AKAP1 (A-kinase anchoring protein 1)
- B4GALT3 (beta-1,4-galactosyltransferase 3)
- ZNF79 (zinc finger protein 79)
- CDC14B (cell division cycle 14B)
- EPB41L1 (erythrocyte membrane protein band 4.1 like 1)
- ESS2 (ess-2 spliceosome associated protein)
- ARHGAP35 (Rho GTPase activating protein 35)
- NR2F6 (nuclear receptor subfamily 2 group F member 6)
- ATP6V1D (ATPase H+ transporting V1 subunit D)
- CHCHD7 (coiled-coil-helix-coiled-coil-helix domain containing 7)
- CHRNG (cholinergic receptor nicotinic gamma subunit)
- ANKRD2 (ankyrin repeat domain 2)
- APOC4 (apolipoprotein C4)
- ENPP1 (ectonucleotide pyrophosphatase/phosphodiesterase 1)
- ALDOA (aldolase, fructose-bisphosphate A)
- SLC25A5 (solute carrier family 25 member 5)
- CHD7 (chromodomain helicase DNA binding protein 7)
- DNAJC9 (DnaJ heat shock protein family (Hsp40) member C9)
- GATA3 (GATA binding protein 3)
- SGF29 (SAGA complex associated factor 29)
